Exposed Vehicle Il-1B Vivo GSE127234 1
Mus musculus, Enrichr library RNAseq Automatic GEO Signatures Mouse

Study: GSE127234
Set type: genes differentially expressed between conditions of a GEO RNA-seq study

Up-regulated or higher (250):
Abce1, Acot7, Adam19, Adam8, Adap1, Ahsa1, Aimp2, Alad, Aldoa, Alg8, Amdhd2, Apex1, Arap2, Asns, Atic, B4galnt4, Banf1, Batf, Bcat1, Bcl2, Bop1, Bud23, C1qbp, Cables1, Cacna1i,
Cacnb3, Cad, Calr, Canx, Capn2, Ccdc124, Ccr6, Cd160, Cd24a, Cd7, Cdk6, Coro2a, Cox5a, Coxfa4l3, Cpm, Creld2, Cry1, Crybb1, Csgalnact1, Ctnna1, Cyc1, Dars1, Dctpp1, Ddx21, Dnajb11,
Dtx1, Ehd1, Eif3b, Eif4a-ps4, Eif4a1, Eif4a3, Eif5a, Elovl6, Emb, Eno1, Epas1, Erh, Ern1, Esm1, Espn, Etv6, Exosc8, Fabp5, Fam20a, Fas, Fbl, Fgl2, Fkbp2, Fkbp4, Fkbp5,
Frmd4b, Galk1, Gart, Gimap7, Gm10053, Cycs, Gpc1, Gpr18, Gsr, Gzma, Gzmb, Hacd3, Heatr3, Hic1, Hif1a, Hip1r, Hk2, Hmga1, Hsp90aa1, Hsp90b1, Hspa8, Hspa9, Hyou1, Id2, Ifitm1, Ifitm2,
Ifitm3, Ifngr1, Il12rb2, Il1r1, Il2ra, Impa2, Irak3, Itgb3, Itgb7, Itpk1, Klrc1, Klrc2, Krtcap2, L1cam, Ldha, Lilrb4b, Lrrc75b, Ltv1, Ly6a, Lyar, Macir, Manf, Med12l, Mettl1, Mfhas1,
Mif, Mrpl12, Mrpl42, Mrps18b, Mt1, Mybbp1a, Myh10, Myl4, Nans, Ncald, Nccrp1, Ncf1, Ndufab1, Nhp2, Nme1, Nol10, Nolc1, Nop2, Nop56, Nop58, Nsun2, Nudc, Nudt5, Nutf2-ps1, Nvl,
P2ry12, P2ry14, P4hb, Pa2g4, Pcdhgc3, Pdap1, Pdia3, Pdia4, Pdia6, Pfkl, Ggt1, Pinx1, Pkm, Plaur, Plcg2, Pltp, Pno1, Pold2, Pole2, Ppa1, Prkar2a, Prmt1, Prmt2ip, Prmt5, Prr5,
Psme3, Ptges3, Pwp2, Ran, Ranbp1, Rbm47, Rcc2, Rom1, Rora, Rpap3, Rpf2, Rpn1, Rpn2, Rras2, Rrp1b, Rrs1, Sae1, Satb1, Scart1, Scart2, Sdf2l1, Sec13, Sema4f, Sema7a, Sephs1,
Sephs2, Serpinb1b, Serpinb6b, Serpinb9, Sestd1, Set, Sgf29, Shmt1, Shmt2, Sigmar1, Slc16a1, Slc16a3, Slc16a6, Slc25a5, Slc30a4, Slc35b1, Slc7a5, Smyd2, Snd1, Snx5, Socs2, Spats2, Stip1, Sumo3, Sytl3,
Tagln2, Tbkbp1, Tcp1, Tigit, Timm23, Timm8a1, Tle1, Tmem109, Tnfrsf25, Tnfrsf9, Tpi1, Tppp3, Trim46, Tspan3, Tsr1, Tulp4, Ube2g2, Umps, Usp10, Vars1, Wdr75, Wfikkn2, Xbp1, Ybx3

Down-regulated or lower (250):
Bltp1, Rnf144a, Cplane1, Sp140, Pacsin1, Ca2, Rassf2, Prdm11, Scly, Slc44a1, Cd55, Chd6, Fbxl20, Ipcef1, Smpdl3a, 9930111J21Rik1, Gm42927, Nr3c1, Tet3, Zfp512b, Mcu, Jade2, H2-Oa, Adk, Slc17a9,
Ciart, Usp32, BC094916, Ash1l, Tut4, Abcg3, Klhl5, Crtc3, Litaf, Foxp1, Map3k9, Rab37, Armc7, Xylt1, H2-Ob, Rin3, Nfat5, Tcn2, Antxr2, 2610005L07Rik, Sesn3, Tlr1, Cd86, Cnrip1, Hivep3,
Rreb1, Tox, Rab43, Asap1, Ahcyl, Zfp395, Ttyh3, Ildr1, Akap8l, Tmem154, Mvb12b, Ifi209, Thra, Sox4, Spock2, Gfod1, Cd84, Sos2, Heca, Mxd4, Ms4a4c, Calcoco1, Prr5l, Zfp36l2, Foxn3,
Zbtb37, Kif13b, Psen2, Mims2, Ptger4, Baz2a, Gpm6b, Chd2, Rhoc, Wdr59, Mpp1, Asxl2, Aqp3, Jmjd1c, Sntb1, Rnf2, Zfp217, Evi5l, Esyt2, Nrp1, Dapl1, Zfhx2, AB124611, Pip4k2b, Ankrd12,
Msi2, Samd3, Syne1, Rab11fip4, Apc, Fbxw7, Inpp5f, Itgb1, Neurl3, Gm45062, Tmem63a, Mindy2, Tmprss13, Slc38a9, Gpr174, Rnf13, St8sia1, Hivep1, Il6ra, Atosa, Cd83, Snx30, Rgs1, Tgfbr2, Myb,
Klrk1, Gdf11, Lpin1, Bach2, Ttc39b, Cdc42ep3, Ift80, Kdm7a, Pcmtd1, Slc12a6, Gpr155, Vipr1, Rgs10, Sntb2, Gvin3, Tnrc6b, Sat1, Tanc2, Sesn1, Ehd3, Unc119, Heatr9, Utrn, Kmt2a, Btg2,
Ptpre, Tnik, Zdhhc20, Ubash3b, F2rl1, Nbeal1, Kmt2b, Pcnx1, Ctdsp2, Fam234a, Cmya5, Pdgfb, Rgs16, Rasa1, Rgs2, Il10ra, Atp1b1, Dop1b, Slc16a5, Ptpn4, Frmd6, Stx17, Usp28, Ampd3, Abtb3,
Spata6, Kif21b, Usf3, Myo6, Gpr183, Sesn2, Parp8, Txnip, Eomes, Itga6, Smap1, Gm6483, Arl5c, Wls, 2610008E11Rik, St3gal6, Synj2, Xcl1, Csnk1g1, Tet1, Gm42669, Trbv12-1, Vsig10l, Stx6, Tef,
Ikzf3, Slc26a11, Slc9a7, Rfx5, Ddx6, Hrh4, Ccl5, Zbtb32, B3gat2, Reck, Rxra, Ldlrap1, Tbc1d4, Fchsd2, Ssh1, Zbtb4, Zfp831, Golgb1, Slamf6, Orai2, Itga7, Lats2, Niban1, Gvin-ps6, Zbtb20,
Lclat1, Insr, Cpne3, Pak6, Chst2, Kmt2e, Wdr6, Grap, Mfsd6, Lax1, Tle3, Ptpn18, Zbtb44, Atxn1, Mrtfb, Scaper, Chd3, Arhgap31, Zfp36l1, Armc2, Baz2b, Tob2, Kif1b, Fryl, Med13
